Docetaxel_SNU-1
Homo sapiens, Harmonizome dataset Tahoe Therapeutics Tahoe 100M Perturbation Atlas

Docetaxel perturbation in SNU-1 cell line (Tahoe Therapeutics)

Set type: drug perturbation
Association: gene-drug perturbation associations by differential expression of gene following drug perturbation
Measurement: gene expression by RNA-seq

Increased expression (100):
TXNRD1, B3GALT1, INPP4B, HSPA5, PDGFC, ENOX1, NFAT5, PDE4B, ZEB1, NBEA, CRIM1, HDAC9, ANXA1, CACNB4, SOX6, SSBP2, GARS1, GCLM, CNOT6L, VCL, GPHN, NT5C2, RBMS3, TAF1D, TMEM41B,
DLG1, LPP, EVI5, QKI, MARCHF6, MATR3, XKR6, USP3, FAM162A, TUBB4B, ITGB1, CLIP1, LIMD1, EPS8, DPYD, NFIA, PUM2, CAMKMT, LOXL3, RACK1, IMMP2L, DHX15, ACBD6, ABHD12, RAB27B,
ANKRD11, TBC1D5, DIAPH3, CYTH3, PDE7B, DOCK3, ZFR, TCF12, ANK2, ATOSA, FAR1, CRY1, CHD1, PARD3, PPM1L, GALNT5, MB21D2, ZNF292, JMJD1C, XRN2, SUCLG2, ZC3H14, CAVIN2, SNRPA1, RPS15A,
CAMK1D, SIL1, TMSB4X, TRERF1, SEC24B, CLINT1, TGFBR3, PSME4, PSMC6, CDC73, MLLT10, SRGAP1, RLF, TFG, EMSY, ANKRD1, PPP2R2A, ARIH1, RNF145, RPL34, U2SURP, LCORL, NAA25, IFIT2, TWSG1

Decreased expression (100):
- GAPDH (glyceraldehyde-3-phosphate dehydrogenase)
- PTMA (prothymosin alpha)
- AHNAK (AHNAK nucleoprotein)
- PKM (pyruvate kinase M1/2)
- UBC (ubiquitin C)
- RPS27A (ribosomal protein S27a)
- POTEF (POTE ankyrin domain family member F)
- EEF2 (eukaryotic translation elongation factor 2)
- HSP90AB1 (heat shock protein 90 alpha family class B member 1)
- RPS8 (ribosomal protein S8)
- TPT1 (tumor protein, translationally-controlled 1)
- LDHA (lactate dehydrogenase A)
- ENO1 (enolase 1)
- RPS6 (ribosomal protein S6)
- ACTG1 (actin gamma 1)
- RPL31 (ribosomal protein L31)
- PCBP2 (poly(rC) binding protein 2)
- ARL4C (ARF like GTPase 4C)
- RPL9 (ribosomal protein L9)
- HSP90AA1 (heat shock protein 90 alpha family class A member 1)
- RPL37A (ribosomal protein L37a)
- BMP10 (bone morphogenetic protein 10)
- EIF4A2 (eukaryotic translation initiation factor 4A2)
- PABPC1 (poly(A) binding protein cytoplasmic 1)
- RPS23 (ribosomal protein S23)
- VIM (vimentin)
- DSCAM (DS cell adhesion molecule)
- EEF1G (eukaryotic translation elongation factor 1 gamma)
- EEF1A1 (eukaryotic translation elongation factor 1 alpha 1)
- ASPH (aspartate beta-hydroxylase)
- PHLDA1 (pleckstrin homology like domain family A member 1)
- ADAM10 (ADAM metallopeptidase domain 10)
- SCD (stearoyl-CoA desaturase)
- ZMYND8 (zinc finger MYND-type containing 8)
- SLC38A2 (solute carrier family 38 member 2)
- S100A6 (S100 calcium binding protein A6)
- RPS3 (ribosomal protein S3)
- CCND1 (cyclin D1)
- GBE1 (1,4-alpha-glucan branching enzyme 1)
- APLP2 (amyloid beta precursor like protein 2)
- POLR2A (RNA polymerase II subunit A)
- RPS25 (ribosomal protein S25)
- RPS13 (ribosomal protein S13)
- SFPQ (splicing factor proline and glutamine rich)
- RPS16 (ribosomal protein S16)
- PDE4D (phosphodiesterase 4D)
- PDIA3 (protein disulfide isomerase family A member 3)
- CITED2 (Cbp/p300 interacting transactivator with ED-rich tail 2)
- SERPINB1 (serpin family B member 1)
- NDRG1 (N-myc downstream regulated 1)
- TMSB10 (thymosin beta 10)
- RPL7A (ribosomal protein L7a)
- SQSTM1 (sequestosome 1)
- BRD2 (bromodomain containing 2)
- RPS12 (ribosomal protein S12)
- RPL37 (ribosomal protein L37)
- AMOTL2 (angiomotin like 2)
- DNAJC5 (DnaJ heat shock protein family (Hsp40) member C5)
- RHOA (ras homolog family member A)
- IFI16 (interferon gamma inducible protein 16)
- EGFR (epidermal growth factor receptor)
- P4HB (prolyl 4-hydroxylase subunit beta)
- KLF3 (KLF transcription factor 3)
- FTL (ferritin light chain)
- USP34 (ubiquitin specific peptidase 34)
- RPL36A (ribosomal protein L36a)
- INTS6 (integrator complex subunit 6)
- TOP2A (DNA topoisomerase II alpha)
- HSP90B1 (heat shock protein 90 beta family member 1)
- RPLP2 (ribosomal protein lateral stalk subunit P2)
- HSPD1 (heat shock protein family D (Hsp60) member 1)
- RPS29 (ribosomal protein S29)
- RPL26 (ribosomal protein L26)
- SMNDC1 (survival motor neuron domain containing 1)
- RPL15 (ribosomal protein L15)
- SMC3 (structural maintenance of chromosomes 3)
- RPL11 (ribosomal protein L11)
- NPM1 (nucleophosmin 1)
- ANKRD12 (ankyrin repeat domain 12)
- ONECUT2 (one cut homeobox 2)
- LOC112694756 (uncharaterized LOC112694756)
- TAOK1 (TAO kinase 1)
- HLA-B (major histocompatibility complex, class I, B)
- RPL19 (ribosomal protein L19)
- EIF4A1 (eukaryotic translation initiation factor 4A1)
- NFKB2 (nuclear factor kappa B subunit 2)
- GPATCH2L (G-patch domain containing 2 like)
- TUBA1B (tubulin alpha 1b)
- ASCC3 (activating signal cointegrator 1 complex subunit 3)
- RPL13A (ribosomal protein L13a)
- BPTF (bromodomain PHD finger transcription factor)
- FN1 (fibronectin 1)
- SRRM2 (serine/arginine repetitive matrix 2)
- TTC3 (tetratricopeptide repeat domain 3)
- MYL6 (myosin light chain 6)
- FNIP1 (folliculin interacting protein 1)
- NFE2L2 (NFE2 like bZIP transcription factor 2)
- HIVEP2 (HIVEP zinc finger 2)
- GOLGA4 (golgin A4)
- PPP4R2 (protein phosphatase 4 regulatory subunit 2)
